Gene set: CRCGN014_HEPG2_24H:N15
Species: Homo sapiens
Database: Harmonizome dataset Carcinogenome Chemical Perturbation Carcinogenicity Signatures
Description: curcumin 20.63 um perturbation at 24 h in HEPG2 (Carcinogenome)
Set type: small molecule perturbation
Association: gene-small molecule perturbation associations by differential expression of gene following small molecule perturbation
Measurement: gene expression by L1000 assay

Increased expression (231):
ABHD4, HMOX1, KLHL21, MLLT11, FOSL1, ALAS1, TXNRD1, SQSTM1, CBR1, TBPL1, EGR1, UBQLN2, KEAP1, CDPF1, BIRC2, HSPA1A, LCN2, H2BC12, CBR3, DYRK3, POLD4, CLPX, TRIB3, DFFA, ABCB6,
MSRA, H2BC21, GOLT1B, INPP4B, PTGS2, MCOLN1, FASTKD5, PPIE, EAPP, KDM3A, ZFP36, CDK7, TIMP2, NMU, CHEK1, RBKS, TERF2IP, FRS2, NR1H2, DDIT4, UFD1, TEX10, TESK1, DNM1L, TMEM50A,
SMAD3, FAIM, DHRS7, DUSP11, TUBB6, LOC128125814, RNASE7, TM9SF2, PLA2G4A, INPP1, FOXO4, PRKCQ, EMC3, ABL1, UCHL1, IER3, NUP58, PYGO1, LYN, OSER1, CEBPZ, ECD, CLK3, CPSF4, MTMR2,
FUT1, ARHGEF2, RIPPLY2-CYB5R4, NPDC1, TBC1D15, HTRA1, EED, PIGB, CYTH2, DNTTIP2, MAP7D1, CTSD, STX1A, CIAO3, ATP11B, YPEL5, MTHFD2, PNKP, PTPN14, KDM5A, TRIM16, OSGIN1, ATF3, ROBO3, FAM53C,
ZNF394, TUFT1, YAP1, YTHDF1, SDF2, ATP6V1E1, ZW10, THUMPD2, RAB9A, MYNN, LRP10, H2AC6, IST1, TIPARP, SPSB1, HLA-DRA, NLRP2B, TALDO1, TFG, CNPY3, MAFG, HSPA1B, FOXD1, CTNNAL1, RNF25,
CARMIL1, PPP1R13B, RASAL2, SMIM40, MAP1LC3B, PCDHB16, TES, LARP6, UFM1, PHKA1, PPARG, DYNC1LI1, MNAT1, LIN37, ARMCX5-GPRASP2, THSD1, PFDN1, GPC1, ZSCAN26, NOL3, ZBED8, ST14, RRAGC, RBM22, GTF2B,
TICAM1, MAFF, TFAP2A, RPL39L, BCL7B, SH3BP5, HECTD3, COL17A1, PFN2, AKR1C3, PHLDA2, DERL2, BAG3, RUSC2, DNAJB2, DIPK1A, WDR76, KLHL4, SSX1, POLR3F, CNPY4, SUPV3L1, YME1L1, SLC7A11, CAMSAP2,
SLC4A1AP, DENND4C, ALDH3A1, IFRD1, TRIB1, TFIP11, TFDP2, AFF4, H1-2, TTC1, PROCR, SLC25A21, DNAJB4, NUCB2, ZNF804A, USP3, TUBA4A, LGMN, EMSY, EPHA3, LMBRD1, GBA1, ASB7, RBM7, GCLM,
BUD31, KIR3DL2, ATP6V1D, KITLG, PHTF1, NOTCH1, SUV39H2, PTK2, UVRAG, MMAB, SLC3A2, PIR, BACE2, GPATCH8, SOWAHC, CDKL3, ANXA2, NME8, AMOTL2, CLTA, IGF1R, PRKAG1, PLEKHO1, COXFA4L2, ZNF227,
PRR13, CRIPT, MYC, PRKAA1, TRIM36, FBXO7

Decreased expression (215):
RPS4Y1, B4GAT1, PYCR1, PCCB, SLC5A6, HMGA2, ST6GALNAC2, GALE, IARS2, CDC20, PGM1, ISOC1, TSPAN4, INTS3, RSU1, PLEKHJ1, CD320, MYBL2, PLK1, STK25, AKR7A2, TCTN1, NIPSNAP1, PCBD1, TPM1,
HADH, STAP2, MYLK, HACD3, TOP2A, SLC37A4, DSG2, CDK1, NNT, MRPS2, CCNA2, C5, HSD17B11, ICAM3, ENOPH1, UBE3C, GAA, TIMM9, C2CD5, PLOD3, CNDP2, CCDC86, NT5DC2, SLC27A5, G3BP1,
ICAM1, ERBB2, HMGCS1, MELK, DNAJA3, CASP3, EVL, ETFB, COG2, MTA1, SOAT2, THAP11, CBR4, ZNF318, TLR4, RFC2, NISCH, MTHFD1, PLS1, RUVBL1, LDHD, POLE2, HEATR1, ACAA1, CDK4,
PGAM4, PLCB3, ASCC3, PAFAH1B3, AGL, MRPL12, LAP3, IDH1, AURKB, PECR, FGFR4, PPP2R5E, PFKL, TARBP1, RPIA, ASGR2, FHL2, TEDC2, DAG1, PSRC1, ENTR1, ASGR1, STAMBP, GALK1, RAB4A,
PIP4K2B, HMG20B, DCK, USP6NL, DDX3Y, AMT, WASHC5, ITIH2, CDKN2A, GAMT, FBXL12, SIAH2, ANKRD10, PSME1, ASF1B, PSMG1, SLC66A2, STMN1, LSM6, PXMP2, SLC2A6, DNAAF2, AKR7A3, LBR, TFB1M,
CDKN1B, SUV39H1, FDFT1, KDELR2, GLOD4, TRAP1, TUBG1, LRIG1, EPB41L2, DHRS4, SIPA1L1, SERPIND1, ELAVL1, MRPL19, PCNA, AHSG, GTPBP3, PCYT2, NR2F6, POLR2I, DHCR24, SLC25A10, HPD, SHPK, TIMM13,
COG7, RPS5, FKBP3, TFDP1, FTCD, MYO5C, GATD3, NUP85, DTYMK, MGST2, NUDCD3, KIT, PAH, APOA2, APOM, TSPAN6, COPS7B, ANXA6, CCNB2, MBL2, DNPH1, SEC23A, CNNM3, AKR1D1, RCL1,
CPOX, RABEPK, HEATR3, CRLF1, AP1AR, DNAAF5, FARP1, LCAT, LRRC20, PYGL, PUS1, LIPC, ANKRD17, HSD17B8, ABCG5, GPT, NUP133, SUCLG2, KLHDC2, AMBP, SLC25A13, DFFB, ZFYVE21, BAHCC1, PROX1,
GCSH, KHK, IFFO1, FAAP100, SERPINC1, SAA4, DHCR7, PPIC, SH3D19, MRS2, SERPINA7, PROS1, ALG6, S100A4, BCS1L
